Gene list: MCF7 ANACARDIC ACID 1ΜM 24H
Species: Homo sapiens
Database: Enrichr library Sciplex Drug Perturbation Signatures 2025
Set type: genes differentially expressed after treatment with a drug or compound
Resource: https://jaspar.elixir.no/

Up-regulated or higher (498):
AARS1, ABHD2, ACER3, ACTN1, ACTN4, ADAR, ADCY8, ADGRE5, ADI1, ADIPOR2, ADNP, AGPAT3, AHCYL1, AHI1, AKAP13, ALCAM, ALDH7A1, ANK3, APBB2, APP, ARFGEF1, ARID1A, ARID2, ARIH1, ARL15,
ARPC5, ASXL1, ATP2B1, ATP5F1E, ATP6V0D1, ATXN3, B4GALT1, BABAM2, BAG6, BASP1, BAZ1A, BAZ2A, BCL2, BCL2L13, BIRC6, BMPR2, BRD10, BRIP1, BSG, BST2, BTBD1, CADM1, CAMK1D, CANX, CASK,
CCN5, CCND1, CCSER1, CCSER2, CD63, CD9, CDC42BPA, CDYL2, CENPB, CENPK, CEP164, CHURC1, CLDN4, CLPTM1, CMSS1, CNKSR3, CNNM2, COBL, COBLL1, COP1, COX19, COX7A2, COX8A, CPEB3, CRABP2,
CSDE1, CSNK1G3, CTBP2, CTSD, CUL3, CXXC5, CYB561, CYB5D2, DAND5, DCAKD, DCDC2, DCUN1D4, DENND4A, DERL1, DFFA, DIP2B, DNAJC22, DNAJC5, DNPEP, DOCK1, DOCK5, DPH6, DPM2, DSPP, DSTN,
DSTYK, EARS2, ECE1, EDF1, EEA1, EEF1A2, EFCAB14, EHBP1, EIF2AK3, EIF2B2, EIF3H, EIF4A1, EIF4E2, ELF2, ELK4, ELP2, EMCN, EMP2, ENSA, EPS15, ERBB3, ERO1A, ERRFI1, EXT1, EZR,
FAF2, FAM117B, FAM168A, FAM174B, FANCA, FASN, FAU, FCHSD2, FDPS, FERMT2, FGF12, FIS1, FLNA, FLNB, FOS, FOXK2, FOXP1, FRMD5, FTH1, FUT8, FZD9, GABPB1, GALNT10, GAPDH, GBE1,
GLRA3, GNPDA1, GPBP1, GPD2, GPHN, GPHRA, GPRC5A, GREB1, GSK3B, GTF2H3, GTF3C4, H1-0, H2AX, H2AZ2, H2BC8, HACL2, HDAC8, HEATR6, HELZ, HERC1, HERC2, HIF1A, HIP1, HLA-E, HNRNPUL1,
HSP90AA1, HSPA8, HSPH1, IDH2, IER2, IER3, IFI27, IGF1R, INF2, IQGAP1, IRF2BPL, ISG15, ITGB4, ITSN2, JMJD1C, JUP, KANSL1, KBTBD2, KDELR1, KHSRP, KIAA0319L, KIDINS220, KLF6, KMT2A, KPNA1,
KPNA4, KRT19, KRT80, LAGE3, LAMP2, LAMTOR1, LARP1, LARP4B, LASP1, LDHA, LDLR, LEMD3, LGALS3, LITAF, LOC102724023, LOC112694756, LRP6, LRRC58, LRRFIP1, MACC1, MACF1, MACROD2, MAP4, MAP4K3, MAPK1IP1L,
MARCHF7, MAVS, MB21D2, MBOAT1, MCL1, MCM7, MDH2, MDK, MDM2, MDN1, METTL15, MGLL, MGP, MICU1, MLEC, MLXIP, MORC2, MRPL13, MRPL57, MRTFA, MSH3, MSI2, MTCL2, MTDH, MTMR4,
MTREX, MTSS1, MXD4, MYCBP2, MYH9, MYO1D, MYO5C, MYO9A, NAA38, NAALADL2, NAP1L1, NCAM2, NDUFB11, NEBL, NECAB1, NEDD8, NEDD9, NFIB, NHS, NIPBL, NKAIN1, NME1, NOP58, NOS1AP, NR2C1,
NR3C1, NRAS, NT5C2, NUCKS1, NUFIP2, NUMA1, NUMB, NUP205, NUP214, NUP98, PABPC1, PAFAH1B1, PAICS, PALLD, PARD3, PATJ, PAWR, PCM1, PCMT1, PDAP1, PDCD4, PDE7A, PDS5B, PDZRN3, PFKFB3,
PFN1, PGR, PHACTR4, PIGT, PIK3R4, PITPNC1, PLCB1, PLOD3, PLSCR1, PLXDC2, POGZ, POLA1, PPP2R5E, PPP6R3, PRAG1, PRR12, PSD3, PSMB1, PSMD12, PSME1, PTMS, PTP4A1, PTPN1, PTPN18, PTPRK,
PTPRS, PUM1, QSER1, RAB10, RAB11FIP1, RAB40C, RABGAP1, RACK1, RAD21, RALA, RALGAPA2, RALGPS2, RALY, RAPGEF2, RASGRP1, RASSF3, RBBP7, RBM3, RBM47, RBMX, RDX, RERG, REV1, RFX7, RGS6,
RHPN2, RIC8B, RIOK3, RPL11, RPL13A, RPL15, RPL18, RPL18A, RPL19, RPL28, RPL29, RPL3, RPL37A, RPL5, RPL7A, RPL8, RPLP0, RPLP1, RPS11, RPS13, RPS15A, RPS16, RPS17, RPS19, RPS2,
RPS27A, RPS3, RPS5, RPS7, RPS8, RREB1, RSL1D1, RSRC1, RTN4, SACK1B, SAE1, SBF2, SCAPER, SCCPDH, SCD, SCFD2, SDK1, SEC13, SEC16A, SEC23A, SEC24B, SEMA3B, SEMA3C, SERBP1, SERINC5,
SERPINA3, SET, SETD2, SF1, SH3GLB2, SLC19A1, SLC29A2, SLC30A5, SLC35E1, SLC38A1, SLC39A6, SMAD3, SMC5, SMG1, SMIM44, SMURF1, SNW1, SNX5, SORCS1, SOS2, SPAG9, SPDEF, SPECC1, SPIDR, SPINT2,
SPTBN1, SRBD1, SREBF2, SRRM2, STAT1, STK24, STRN3, SYMPK, SYNCRIP, SYNE2, SYNGR2, TAB2, TANC2, TAOK1, TCF25, TENM3, TESK2, TFAP2A, TFF1, THSD4, TK1, TLK2, TMEM117, TMEM131, TMEM245,
TMSB4X, TOGARAM1, TPI1, TPM1, TPM4, TSPAN17, TTC3, UBAP1, UBAP2L, UBE2D3, UBE2H, UBE2M, UBE2Q2, UBE3C, UBL4A, UGDH, ULK1, UMPS, UNK, UPF3A, VAC14, VCL, VIRMA, VMP1, VPS13B,
VPS39, WAC, WASF2, WDR11, WDR20, WDR43, WEE1, WWP1, XRRA1, YME1L1, YWHAZ, ZC3H7A, ZDHHC24, ZFAND6, ZFC3H1, ZFHX3, ZFP64, ZMYM2, ZMYND8, ZNF217, ZNF566, ZNF609, ZNRF1

Down-regulated or lower (500):
ABAT ABCA3 ABL1 ABTB2 ACSL3 ADCY1 AGO2 AGO3 AK3 AKAP10 AKAP9 AKT1 AMMECR1 AMZ1 ANAPC10 ANKRD11 ANKRD13C ANKRD17 ANKRD52 ANP32B AP2M1 APEX1 APPBP2 ARCN1 ARHGAP10
ARHGAP24 ARHGEF2 ARID1B ARID4A ARSD ASH1L ATAD2B ATG13 ATG7 ATIC ATP2A3 ATP5MG ATP8B1 ATXN1 ATXN7L1 AVL9 BCAS3 BCAS4 BDP1 BICDL1 BMAL2 BRAF BRWD1 BTBD7 BTN3A3
C2CD3 CACUL1 CADPS2 CAPZA1 CBFA2T2 CBX1 CBX3 CCDC125 CCDC170 CCDC186 CCDC57 CCNI CCT2 CD2AP CD81 CDK13 CDK19 CDK4 CELSR1 CEMIP2 CENPP CEP192 CEP350 CERS6 CHD9
CLIC4 CLSTN2 CLTC CNOT4 CNOT6 COA1 COA7 COG6 COPA COPE CPPED1 CTCF CTNNA1 CTNNBL1 CUEDC1 CUX1 CYP1B1 DCAF5 DCAF7 DCPH1 DDB2 DDR1 DDX27 DDX54 DDX6
DEPTOR DHX15 DHX30 DIP2C DLG1 DMAC2L DNAJC1 DNMBP DOCK7 DOCK8 DPM1 DST DYNC1H1 ECPAS EEIG1 EFHC1 EFR3B EHMT1 ELOF1 ENO1 ENOSF1 EPHA4 EPRS1 ERBB4 ESR1
ESRP1 ETFA EWSR1 EXOC5 EXOC6B FAM193B FBXO42 FIGN FKBP2 FMN1 FNBP1 FRYL FUBP3 FXYD3 FYCO1 G2E3 GAB2 GALNT11 GATA3 GATAD2B GDE1 GFPT1 GFUS GGA2 GLCCI1
GLYR1 GNA14 GNAI3 GNAQ GPATCH2 GPATCH8 GPC6 GPR39 GPSM2 GRB2 GRHL2 GSN GSPT1 GTF2IRD1 GTF3C1 H2AC6 H3-3B H3C4 HEATR5B HECTD4 HIVEP3 HMCN1 HNRNPA2B1 HNRNPH1 HNRNPK
HSPB1 IDI1 IFI6 IFITM3 IGFBP5 IGSF3 IL17RA INPP4B INTS8 INVS IPO9 ITM2C IWS1 JAK1 JARID2 JRK KANTR KAT6A KCNJ3 KDM4B KDM5B KHDC1 KHDRBS1 KIAA0586 KIAA1958
KIF14 KIF5B KMT2C KNL1 KPNA3 KRT18 KRT8 KYNU LARGE1 LATS1 LDLRAD3 LGR4 LLGL2 LMBR1 LPP LRBA LRCH1 LRCH3 LRIF1 LRIG1 LRP1B LRRFIP2 LTBP1 LTN1 MALRD1
MAML3 MAP4K4 MAPK3 MARCKSL1 MAST4 MBD5 MBNL1 MEF2A MEIS1 MFSD11 MFSD8 MIA2 MINDY3 MKI67 MLPH MPG MTMR14 MYL12A MYL6 N4BP2L2 NALF1 NANS NAPEPLD NAT8 NBEA
NBPF14 NCAPD3 NCOA1 NCOA2 NDUFV3 NECTIN2 NEMF NOTCH3 NPDC1 NPEPPS NPRL3 NQO1 NRCAM NRIP1 NSMCE2 NT5C3A NTN1 NUDC NUP153 NUP160 NUP58 NVL OGDH OGFOD1 OSBPL11
OTUD5 PACS1 PARD6B PBX1 PBX3 PCBP3 PCNX1 PDK3 PDXK PHB1 PHF21A PHLDA3 PIK3CB PKP4 PLCB4 PLEC PLEKHA6 PLEKHA7 POLDIP3 POLR2A POM121C POTEF PPDPF PPHLN1 PPM1H
PPP1R13B PPP2R3A PPP3CA PRKAG1 PRKAG2 PRKAR1B PRKCA PRKCE PRKD2 PRKG1 PRR11 PRRC2A PRRC2C PSMB7 PSMD1 PSMD5 PTGES2 PTGES3 PTK2 PTPN11 PTPRG RAB14 RAB8A RABGAP1L RAD9A
RAPH1 RARA RASGEF1B RBBP5 RBM14-RBM4 RBM39 RBM41 RC3H2 RCL1 RECQL5 RERE RESF1 REV3L RFWD3 RGS3 RMDN1 RNASE12 RNASEH1 RNF130 RNF168 RNF216 RPL30 RPL35 RPL4 RPL6
RPN1 RPRD2 RPS15 RPS6KB1 RRBP1 RTN4RL1 RUFY1 RUFY2 RUNX1 RXRA RYK S100A10 SAFB2 SAR1B SARS2 SBNO1 SCAF8 SCFD1 SDCCAG8 SEC24D SEC31A SEMA3E SEPTIN9 SERF2 SETD5
SETDB1 SETX SF3B3 SHLD2 SIPA1L1 SKP1 SLC24A3 SLC25A1 SLC25A25 SLC27A2 SLC27A4 SLC35E2B SLC38A10 SLC4A10 SLC52A2 SLC6A4 SLC9A1 SMCHD1 SMURF2 SMYD3 SNTB2 SOS1 SPATS2L SPG7 SPOPL
SPPL2A SPTAN1 SPTLC1 SQLE SQSTM1 ST6GALNAC2 ST8SIA6 STAU1 STX12 SULF2 SUPT3H SUPT6H SVIL SYT1 SYTL2 TAF15 TAF2 TAF4 TAF7 TARBP1 TBC1D5 TBC1D9 TBCA TBCE TBL1XR1
TET1 THADA THRAP3 THRB TIAL1 TJP1 TLE1 TLE3 TLK1 TM9SF4 TMBIM4 TMCC1 TMEM120B TMEM127 TMEM164 TMEM41A TMPRSS4 TMTC2 TMTC3 TNPO1 TOP1 TOP6BL TP53BP1 TPD52L1 TPR
TPT1 TPX2 TRAM1 TRAPPC1 TRAPPC8 TRAPPC9 TRERF1 TRIM37 TRPC1 TRPS1 TUBA1B TUBB4B TUBD1 TUBGCP2 TULP4 UBB UBE2R2 UBL3 UBN2 UBR3 UIMC1 UNC45A USP15 UVRAG UXS1
UXT VAPA VAV3 VBP1 VCP VDAC2 VPS72 WDHD1 WSB1 WWC1 WWOX XIAP YJU2B YLPM1 YWHAE ZC3H18 ZFAND3 ZHX3 ZMYM1 ZMYND11 ZNF124 ZNF638 ZNF714 ZNF785 ZSWIM6
